Clotrimazole_NCI-H1573
Homo sapiens, Harmonizome dataset Tahoe Therapeutics Tahoe 100M Perturbation Atlas

Clotrimazole perturbation in NCI-H1573 cell line (Tahoe Therapeutics)

Set type: drug perturbation
Association: gene-drug perturbation associations by differential expression of gene following drug perturbation
Measurement: gene expression by RNA-seq

Increased expression (100):
EGFR, THSD4, ASPH, TXNRD1, GRAMD1B, LMO7, ITGB1, PTPRM, SCEL, HSP90B1, PITPNC1, ATP2B1, MAP3K20, CEMIP, KCNMA1, FNDC3B, TOP1, PDE4D, MYOF, MAML3, LAMA4, AKAP13, PTPN12, RIMS2, LRBA,
RAPGEF2, DSPP, NPAS2, RAB10, GSK3B, ACTG1, MACF1, ARHGAP32, PDLIM5, EXT1, PTK2, FAM13A, PM20D1, ANKRD11, LGALS12, LRRFIP1, HECTD1, BCAR3, PHLDB2, AKAP12, CTNND1, FTL, CD55, CALM1, MAP4K4,
USP34, TANC2, GCLC, MCL1, SEMA3C, HERC4, HSP90AA1, SMAD3, DOCK5, LANCL2, CTNNA1, RCOR1, PABPC1, DLG1, COPA, RIN2, ZMYM2, RASA2, BAIAP2L1, PSD3, PCBP2, SEPTIN2, GRB10, IMMP2L, TMSB10,
NTSR1, VMP1, BIRC6, RAB27B, CSNK1A1, SMURF1, TRIP12, FLNB, LAMC2, SEC31A, TAS2R14, SLC9D1, ZFAND3, UBA6, ITGA2, ZNF638, ERBIN, PATJ, PPP6R3, GBE1, HIVEP2, IGFBP3, KMT2E, TSC22D2, PARD3

Decreased expression (100):
- GAPDH (glyceraldehyde-3-phosphate dehydrogenase)
- ERO1A (endoplasmic reticulum oxidoreductase 1 alpha)
- GPRC5A (G protein-coupled receptor class C group 5 member A)
- LOC112694756 (uncharaterized LOC112694756)
- PTGS2 (prostaglandin-endoperoxide synthase 2)
- EGR1 (early growth response 1)
- SOD2 (superoxide dismutase 2)
- NAMPT (nicotinamide phosphoribosyltransferase)
- STAT1 (signal transducer and activator of transcription 1)
- AGO2 (argonaute RISC catalytic component 2)
- FTH1 (ferritin heavy chain 1)
- SEMA4B (semaphorin 4B)
- ANKRD10 (ankyrin repeat domain 10)
- EFNA5 (ephrin A5)
- NR4A1 (nuclear receptor subfamily 4 group A member 1)
- NCOA7 (nuclear receptor coactivator 7)
- TPT1 (tumor protein, translationally-controlled 1)
- SP100 (SP100 nuclear body protein)
- NSUN6 (NOP2/Sun RNA methyltransferase 6)
- RNF213 (ring finger protein 213)
- NDRG1 (N-myc downstream regulated 1)
- PHLDA1 (pleckstrin homology like domain family A member 1)
- OAS3 (2'-5'-oligoadenylate synthetase 3)
- TRIM56 (tripartite motif containing 56)
- PARP14 (poly(ADP-ribose) polymerase family member 14)
- NPC1 (NPC intracellular cholesterol transporter 1)
- GM2A (ganglioside GM2 activator)
- EIF2AK2 (eukaryotic translation initiation factor 2 alpha kinase 2)
- SLC25A37 (solute carrier family 25 member 37)
- NR4A2 (nuclear receptor subfamily 4 group A member 2)
- VOPP1 (VOPP1 WW domain binding protein)
- DSCAM (DS cell adhesion molecule)
- RPLP0 (ribosomal protein lateral stalk subunit P0)
- ATP1B1 (ATPase Na+/K+ transporting subunit beta 1)
- IRF1 (interferon regulatory factor 1)
- CAV1 (caveolin 1)
- SCD (stearoyl-CoA desaturase)
- HLA-B (major histocompatibility complex, class I, B)
- RPS24 (ribosomal protein S24)
- RPL34 (ribosomal protein L34)
- NR4A3 (nuclear receptor subfamily 4 group A member 3)
- AHNAK (AHNAK nucleoprotein)
- SLC12A2 (solute carrier family 12 member 2)
- CES1 (carboxylesterase 1)
- NABP1 (nucleic acid binding protein 1)
- PMP22 (peripheral myelin protein 22)
- ARL5B (ARF like GTPase 5B)
- BIRC3 (baculoviral IAP repeat containing 3)
- BTG1 (BTG anti-proliferation factor 1)
- RIGI (RNA sensor RIG-I)
- SLC38A1 (solute carrier family 38 member 1)
- DDX5 (DEAD-box helicase 5)
- ABLIM1 (actin binding LIM protein 1)
- TMTC2 (transmembrane O-mannosyltransferase targeting cadherins 2)
- PTPRN2 (protein tyrosine phosphatase receptor type N2)
- ARL6IP1 (ARL6 interacting reticulophagy regulator 1)
- ADAR (adenosine deaminase RNA specific)
- RPL30 (ribosomal protein L30)
- EPAS1 (endothelial PAS domain protein 1)
- PLSCR1 (phospholipid scramblase 1)
- ANKLE2 (ankyrin repeat and LEM domain containing 2)
- FAAH2 (fatty acid amide hydrolase 2)
- MX1 (MX dynamin like GTPase 1)
- STAT2 (signal transducer and activator of transcription 2)
- ARF1 (ARF GTPase 1)
- KIAA1217 (KIAA1217)
- SCLT1 (sodium channel and clathrin linker 1)
- PPP1R15B (protein phosphatase 1 regulatory subunit 15B)
- NFKBIA (NFKB inhibitor alpha)
- FAM110C (family with sequence similarity 110 member C)
- KRT86 (keratin 86)
- POFUT4 (protein O-fucosyltransferase 4)
- NACA (nascent polypeptide associated complex subunit alpha)
- IFIH1 (interferon induced with helicase C domain 1)
- SLC5A3 (solute carrier family 5 member 3)
- ZBTB10 (zinc finger and BTB domain containing 10)
- RPLP1 (ribosomal protein lateral stalk subunit P1)
- SQSTM1 (sequestosome 1)
- IFI6 (interferon alpha inducible protein 6)
- ABTB2 (ankyrin repeat and BTB domain containing 2)
- OAS2 (2'-5'-oligoadenylate synthetase 2)
- DENND4A (DENN domain containing 4A)
- DTX3L (deltex E3 ubiquitin ligase 3L)
- HLA-E (major histocompatibility complex, class I, E)
- PNRC1 (proline rich nuclear receptor coactivator 1)
- NFKBIZ (NFKB inhibitor zeta)
- PLSCR2 (phospholipid scramblase 2)
- ERI2 (ERI1 exoribonuclease family member 2)
- IRF9 (interferon regulatory factor 9)
- SLC6A6 (solute carrier family 6 member 6)
- ARIH1 (ariadne RBR E3 ubiquitin protein ligase 1)
- JUN (Jun proto-oncogene, AP-1 transcription factor subunit)
- UBC (ubiquitin C)
- CCNL1 (cyclin L1)
- IFIT5 (interferon induced protein with tetratricopeptide repeats 5)
- SLC9A1 (solute carrier family 9 member A1)
- ZC3HAV1 (zinc finger CCCH-type containing, antiviral 1)
- RACK1 (receptor for activated C kinase 1)
- FRY (FRY microtubule binding protein)
- ARRDC3 (arrestin domain containing 3)
